Gene list: Statins Modulate Inhibiting Ezh2 GSE85799 1
Species: Homo sapiens
Database: Enrichr library RNAseq Automatic GEO Signatures Human
Study: GSE85799
Set type: genes differentially expressed between conditions of a GEO RNA-seq study

Up-regulated or higher (250):
ABCG2, ABI3, ABLIM3, ACER3, ACKR3, ADAM15, ADAMTS1, ADAMTS4, ADIRF, AFAP1L1, AIF1L, ALDH1A2, ANKRD33B, APLNR, APOL1, APOL2, APOLD1, AQP1, AQP3, ARF4, ARHGAP31, ARHGEF2, ARL4D, ATP2A3, ATP8B2,
BCAM, BCL6B, BHLHE40, C14orf132, C1orf21, C1QTNF6, CADPS2, CALCOCO2, CALCRL, CALML4, CASKIN2, CCDC69, CCN3, CCND3, CD109, CD24, CD34, CD55, CDC42EP3, CFP, CIB1, CKB, CLEC3B, CLIC2, CMKLR1,
CNKSR3, COL17A1, COL23A1, CPAMD8, CPE, CREB3, CRTAC1, CTSL, CYBRD1, CYP51A1, DDIT3, DEPP1, DHCR24, DHDDS, DLL1, DMTN, DNAJB9, DUSP5, ECE1, ECM1, EEF1A2, EFNB1, EGLN3, ELOVL5, EMP3,
ENDOD1, ENTPD1, EPAS1, ESYT2, ETS2, EVA1C, F2RL3, FADS1, FADS2, FBLN2, FGD5, FRY, GIMAP6, GLRX, GLUD1, GOLT1B, GOSR2, GPR162, GSR, HEG1, HERPUD1, HMGCR, HMGCS1, HMOX1, HSPA12B,
HSPA1B, HSPA9, HYAL2, ICAM1, IDH1, IDI1, IGF2, IGFBP4, IGFBP5, IL1R1, INSIG1, INSR, ITGA10, ITGB4, ITPR3, JOSD1, JPH4, KCNN3, KCNN4, KIF26A, KLF10, KLF13, KLF2, KLF3, KLF4,
LAPTM5, LDLR, LGALS9, LGALSL, LHX6, LMNA, LMO7, LPCAT1, LPCAT4, LYNX1, LYVE1, MALL, MAN1A1, MEF2A, MEF2C, MFSD6, MGAT1, MINDY2, MMP15, MMP24, MMRN2, MPC1, MRAS, MSMO1, MYOM3,
MYORG, NAA10, NDRG1, NHERF2, NHLRC3, NHSL3, NIBAN1, NOS3, NPC1, NPR1, NQO1, NUAK1, OAF, OAS1, OR51E1, PALM, PCDH12, PDE2A, PI16, PLAT, PLCB1, PLEKHA6, PLEKHG1, PLEKHO2, PLPP3,
PMP22, PNPLA8, PODXL, PRX, PRXL2A, PTGS1, PTHLH, PTPRA, PTPRH, RAPGEF5, RAPH1, RASGRP3, SCARA3, SCD, SCN3B, SCUBE1, SEMA3F, SEMA4B, SEMA7A, SERPINB1, SH3BP2, SH3BP5, SH3PXD2A, SH3RF3, SLC14A1,
SLC17A5, SLC2A3, SLC31A1, SLC41A2, SLCO2A1, SLCO4A1, SMAGP, SMIM14, SOX13, SPAG9, SPINK5, SPNS2, SQLE, SQSTM1, SREBF2, SRPX, SRXN1, ST6GALNAC1, ST6GALNAC3, ST8SIA6, STARD8, STC1, STING1, STMN3, STOM,
SUCO, SULF1, SULF2, SUN1, SYNE3, TBC1D2, TCN2, TEK, TGM2, THBD, TMEM273, TMOD1, TPST2, TRIB3, TSC22D1, TSC22D3, TSKU, TSPAN9, TUBA4A, UFM1, USP1, VGLL4, WARS1, YWHAH, ZSWIM8

Down-regulated or lower (250):
ACTN1, NRG1, SPARC, PGM2L1, MAFK, PHLDB2, ACOX3, NTN4, FAM162A, EVA1A, TGFBR1, SMS, JUP, ADAM9, STK17A, P3H2, TACSTD2, CAV1, VASP, SMURF2, MYH10, DIAPH3, SVIL, NEXN, SEMA3C,
TGFBI, ANKRD50, TSPAN5, PDLIM3, LDHA, TBX18, XXYLT1, NF2, SLC35F2, BMP4, ITGB1, MYADM, ID3, POSTN, P4HA3, SPOCD1, SEC14L1, TNFRSF21, PAPPA, CCN2, GNG12, ENC1, AXL, STK38L, TCF4,
BPGM, FAM43A, CHST15, CTSC, ADM, SAMD4A, BASP1, NREP, TLL1, FLT4, PANX1, SOX4, ARHGAP29, ARMC9, ATP13A3, ANKRD1, ERCC6, UGCG, RND3, ERRFI1, TXNDC5, TNFSF4, TPM2, ABL1, PDE5A,
MYL12B, F2R, FRMD5, CNN1, SLC7A2, EXT1, TRPC4, THBS1, RGS4, DDAH1, PRSS23, BNIP3, TGFB2, DCBLD1, PTX3, ROR1, CDH2, HBEGF, ZYX, ADGRF5, ADAM23, LRRC17, ALCAM, SRPX2, HHIP,
FST, LOXL2, TNFRSF12A, CPA4, GJA1, NRXN3, ITGA4, TANK, ANGPTL2, NMT2, FRMD6, TUSC3, CDKN2B, APCDD1L, PPP1R3B, PLXNA4, FILIP1L, GATA3, ACTB, PHACTR2, NFE2L3, SDC2, CALD1, KRT7, GMFB,
LOX, RTL10, ANTXR1, FHL2, ARHGAP22, FSTL1, GADD45B, CNTN1, ADA, CCDC80, FGF5, AMOTL2, NLGN1, CHSY3, TNFSF15, CABLES1, KCNAB1, F2RL1, VEGFC, GALNT1, LAMB1, EFEMP1, CSRP1, KRT80, SFRP1,
ACTA2, CCN1, GPR176, EFNB2, ITGAV, PGK1, TMEM87B, IL7R, NEK7, SGK1, EDIL3, PMEPA1, VGLL3, GDF7, RFLNA, ARHGAP24, MYL12A, NNMT, GLIPR1, ASIC1, IL13RA1, NEGR1, SPHK1, SHISA3, PFDN1,
DSEL, WASF3, MAPRE2, ENO1, NPPB, TNIK, PLPP4, MGARP, FBLN5, TFPI2, ITGA11, KRT18, BGN, GALNT2, ELL2, CAP1, MYL9, GALNT15, CCDC85A, EPB41L3, BDNF, CDC50A, DIO2, GDF6, PFKP,
CLDN11, CCL2, EDN1, PDE3A, NT5DC2, ARHGEF28, TPM1, MCTP1, DCBLD2, IGFBP3, RNF152, PLEKHG2, CRIM1, ENG, FBLIM1, AJUBA, ARSJ, DMD, DKK1, CRYAB, SERPINE1, PCDH10, CLDN1, LIPG, PLSCR4,
KLHL4, FLRT2, PDGFC, PXDC1, LAMC2, CNN3, WFS1, RSPO3, DLG1, PLOD1, ERCC2, PLOD2, MEX3A, PLS3, AC011043.1, BMP6, HMGA2, LIMCH1, PVR, INHBA, RAB3B, TAGLN, TP53I11, RGS3, APBA2
